FAM72B
Homo sapiens, Harmonizome dataset CM4AI KOLF21J CRISPRi Gene Perturbation Atlas

family with sequence similarity 72, member B.  (NCBI Entrez Gene Database, 653820)

Set type: gene perturbation
Association: gene-gene perturbation associations by differential expression of gene A following perturbation of gene B
Measurement: gene expression by RNA-seq

Increased expression (204):
IRF4, DNAI7, LHX6, PNLIPRP1, TRPC7, ZC2HC1B, MYEOV, DNAH8, TDRD10, COL5A3, PDE1B, EFCAB3, C5AR2, VAV1, ETV3L, ADAP1, HYPK, CRYGA, ZNF835, KYNU, ERFE, TTC16, ABCC9, TMEM176B, NANOS2,
SPINK6, ZNF98, FBXL8, MAP3K7CL, S100A1, GJA5, DNAJC5G, TNFRSF13B, INHBC, SPINT3, DCAF4L1, NUGGC, SLC39A4, ADH1B, PLCH2, LYVE1, SPRR1B, MUC5B, AADACL4, ELSPBP1, ZBTB42, TNFRSF9, MS4A15, SPDYE4, RASSF10,
GRXCR2, DPEP2, CX3CR1, TBX22, IL12RB1, GBP6, GBP3, ZAR1, YIPF7, DRC11L, LTB4R2, SCEL, PNLIPRP2, CCN5, CALHM5, PNMA6F, PRR20G, FAM240C, H4C15, GREP1, H3C14, TUBB8B, H1-8, SPI1, HTRA4,
MIP, PGC, TLR7, NHLRC4, IL5, CATSPER1, FCER2, TMIE, INSRR, SLC12A3, C9orf43, PKD2L1, TRIM31, MYL10, UGT2B4, HTR3C, ACE2, GPR83, EPCIP, VWA3B, ITGB3, KRT17, HSPB2, PDCD1, HEMGN,
C9orf57, ABCA13, CARNS1, FUT6, FUT3, FGF10, F2RL2, LAMP3, PSMA8, TGM6, PTPN20, SIRPD, TRIM55, CHI3L2, HUS1B, P2RX1, CLEC4D, BCL2A1, FAM177B, KLK11, ADAM2, WFDC6, ETNPPL, KLK5, CSTA,
CLIC3, APOD, PRSS33, PSG2, CYP2D6, CLCF1, LOC102724877, GPAT2, NKX6-3, SLC22A9, GOLGA8R, PRR29, CNGB1, ATP1A4, TMC2, NMUR2, HBB, ACRBP, GLT1D1, CCDC177, CD28, MUC20, ZC3H11B, HES5, NR2F1,
WNK4, ZNF547, RIN1, CHTF8, IQCN, TBC1D8B, COL5A2, VENTX, SNX21, TNFAIP8, NPIPB12, CFAP58, ERCC4, AGAP9, ZNF814, ILKAP, CASS4, ZBTB16, CPHXL2, FCGBP, HDGFL2, CUTC, NIPA1, SLC6A20, FAM153A,
GOLM2, ACTR8, UBE2K, TRIM73, ERCC5, TOP3B, MIER2, NRAS, EPS15L1, ZNF737, TMOD4, PHF6, DCAF12, ATP6V1E2, ALDH1B1, DCUN1D1, BBX, PSMD4, MBTD1, KCNMB3, APLP2, RBP7, TPM3, CHMP4C, NAPA,
SLC26A11, CCDC86, USP7, NEK4

Decreased expression (96):
NYAP1, CNTD1, PLEKHD1, RBM20, TNFRSF6B, HTR6, PLIN1, ADAM33, MAFB, C6orf58, MYL7, NLRP10, OPRL1, SPRR2F, PDE6A, CPLANE2, IGSF22, PAPOLB, ARMC12, OOSP1, SPDYE16, THPO, TFPI, ISM2, SCARA5,
PADI1, GAB3, FOXP3, RUFY4, RBFOX3, THTPA, EPHA10, EYA2, NMRK2, ZNF776, PSORS1C2, TRIP4, ZNF329, NEFL, DDX21, NMI, FZD3, B3GALT4, SCAP, DLEC1, ZNF331, MFAP1, DUSP2, ZFP36, GPATCH3,
LLGL2, CSTF1, SFN, KIF4A, NCDN, DGAT1, OCEL1, SMG1, SLFN13, NCF2, C3orf49, NLRC4, NOTCH4, RPTOR, SPATA21, GARRE1, SLMAP, PTPRR, CAND2, MEP1B, OAF, FBN1, NOVA2, DNAJB6, TRIM38,
PRORP, KLHDC4, COPS9, TAOK1, JKAMP, ADAMTS19, UNC5C, DHRS7B, TMEM14A, ATP6V1A, GEMIN8, BRAF, SPP1, DDR1, GSTM3, SYK, PIK3IP1, RAC3, HGF, CCN2, WRNIP1
